Organism: Homo sapiens
Source: Harmonizome dataset CMAP Signatures of Differentially Expressed Genes for Small Molecules
Set type: small molecule perturbation
Association: gene-small molecule associations by differential expression of gene following small molecule perturbation
Measurement: gene expression by microarray

Increased expression (99):
ARHGEF12, ESRRA, DIS3, PTHLH, AGGF1, C1orf56, CLDN1, HOXB6, MRTFA, FPGS, PTGS2, RNF216, PGGT1B, ANGPTL4, DENND2A, S100A3, CA12, GLDC, MAP7, BRWD1, TINF2, FAM53B, URGCP, MOB3B, CASP8AP2,
UNC119, SIX2, MAFF, LIG3, MXRA8, FBXO41, KDM4B, APP, LAMC2, ZNF839, RARG, SH2D4A, ARPP19, SLC7A6, NCOA1, CPT1A, GRK2, MRPS12, ZDHHC14, TNFRSF10B, BRF2, CLN8, SLC43A3, ZNF574, DCLRE1A,
DNAH3, KCNG1, QRSL1, CDC42BPA, PIM2, PPP5C, GCFC2, FBN2, CPA4, STAT1, ARL4D, TMEM80, TFF2, NUDT6, TTLL5, PDK3, SARM1, LYPD3, ADCY1, DMBT1, PTPRR, ELOVL4, PATZ1, NLE1, PLCE1,
ARHGEF11, ABCG1, HHEX, INTS14, UGGT2, RAB31, DUSP1, HAUS6, BLZF1, SCARB2, NAA80, OAS1, ESRP2, CLCN6, DDX31, TPI1, LMF1, FABP4, PHC1, FGFR1, ARL14, ADGRB2, ADARB1, SYT17

Decreased expression (99):
- MRNIP (MRN complex interacting protein)
- TRIM45 (tripartite motif containing 45)
- EIF5A2 (eukaryotic translation initiation factor 5A2)
- CORT (cortistatin)
- LY6H (lymphocyte antigen 6 family member H)
- A1CF (APOBEC1 complementation factor)
- RAI2 (retinoic acid induced 2)
- SLC2A8 (solute carrier family 2 member 8)
- ALPK1 (alpha kinase 1)
- LOC202181
- MAGEF1 (MAGE family member F1)
- C1RL (complement C1r subcomponent like)
- IL33 (interleukin 33)
- MYRIP (myosin VIIA and Rab interacting protein)
- ZNF668 (zinc finger protein 668)
- LRCH1 (leucine rich repeats and calponin homology domain containing 1)
- RND1 (Rho family GTPase 1)
- TENM1 (teneurin transmembrane protein 1)
- ZNF280D (zinc finger protein 280D)
- TIMP4 (TIMP metallopeptidase inhibitor 4)
- MACO1 (macoilin 1)
- LDAF1 (lipid droplet assembly factor 1)
- EYA3 (EYA transcriptional coactivator and phosphatase 3)
- KIAA0319L (KIAA0319 like)
- ACTG2 (actin gamma 2, smooth muscle)
- XYLT2 (xylosyltransferase 2)
- POM121 (POM121 transmembrane nucleoporin)
- TM4SF5 (transmembrane 4 L six family member 5)
- PADI1 (peptidyl arginine deiminase 1)
- MUC3B (mucin 3B, cell surface associated)
- SLC14A1 (solute carrier family 14 member 1 (Kidd blood group))
- TNKS2 (tankyrase 2)
- ELOA2 (elongin A2)
- DIO3 (iodothyronine deiodinase 3)
- EXD3 (exonuclease 3'-5' domain containing 3)
- PRPH (peripherin)
- KCNK13 (potassium two pore domain channel subfamily K member 13)
- APOH (apolipoprotein H)
- UTF1 (undifferentiated embryonic cell transcription factor 1)
- SPIDR (scaffold protein involved in DNA repair)
- KLHL28 (kelch like family member 28)
- TAOK1 (TAO kinase 1)
- WDR76 (WD repeat domain 76)
- YY2 (YY2 transcription factor)
- CLTCL1 (clathrin heavy chain like 1)
- MYOZ3 (myozenin 3)
- ARHGEF10L (Rho guanine nucleotide exchange factor 10 like)
- KDM8 (lysine demethylase 8 (putative))
- ZNF74 (zinc finger protein 74)
- HIRA (histone cell cycle regulator)
- TUBA4B (tubulin alpha 4b)
- MRAS (muscle RAS oncogene homolog)
- INSIG2 (insulin induced gene 2)
- ANP32A-IT1 (ANP32A intronic transcript 1)
- MPP1 (MAGUK p55 scaffold protein 1)
- TIMM50 (translocase of inner mitochondrial membrane 50)
- SULT2B1 (sulfotransferase family 2B member 1)
- NME5 (NME/NM23 family member 5)
- GNA13 (G protein subunit alpha 13)
- KYAT1 (kynurenine aminotransferase 1)
- ZNF286A (zinc finger protein 286A)
- FAM186A (family with sequence similarity 186 member A)
- CHRNB2 (cholinergic receptor nicotinic beta 2 subunit)
- NR3C2 (nuclear receptor subfamily 3 group C member 2)
- STK16 (serine/threonine kinase 16)
- SCNN1B (sodium channel epithelial 1 subunit beta)
- MX2 (MX dynamin like GTPase 2)
- OSGIN1 (oxidative stress induced growth inhibitor 1)
- LIME1 (Lck interacting transmembrane adaptor 1)
- SMA4
- IPO8 (importin 8)
- RAC3 (Rac family small GTPase 3)
- SLC9A7 (solute carrier family 9 member A7)
- TRPV1 (transient receptor potential cation channel subfamily V member 1)
- ETV7 (ETS variant transcription factor 7)
- TULP1 (TUB like protein 1)
- ODAD2 (outer dynein arm docking complex subunit 2)
- FZD10 (frizzled class receptor 10)
- CYP2W1 (cytochrome P450 family 2 subfamily W member 1)
- MYBPC3 (myosin binding protein C3)
- GRTP1 (growth hormone regulated TBC protein 1)
- BTN2A3P (butyrophilin subfamily 2 member A3, pseudogene)
- MBTPS2 (membrane bound transcription factor peptidase, site 2)
- HDAC7 (histone deacetylase 7)
- SCUBE3 (signal peptide, CUB domain and EGF like domain containing 3)
- SYNC (syncoilin, intermediate filament protein)
- EXO5 (exonuclease 5)
- GEMIN8 (gem nuclear organelle associated protein 8)
- ZNF219 (zinc finger protein 219)
- HMOX1 (heme oxygenase 1)
- TCTN2 (tectonic family member 2)
- TTLL7 (tubulin tyrosine ligase like 7)
- IFI6 (interferon alpha inducible protein 6)
- ERMAP (erythroblast membrane associated protein (Scianna blood group))
- ENTPD5 (ectonucleoside triphosphate diphosphohydrolase 5)
- ATXN8OS (ATXN8 opposite strand lncRNA)
- VGF (VGF nerve growth factor inducible)
- DAGLA (diacylglycerol lipase alpha)
- GUSBP3 (GUSB pseudogene 3)

Gene set: meteneprost-7504
